Gene list: GMPPB
Species: Homo sapiens
Database: Harmonizome dataset LINCS L1000 CMAP CRISPR Knockout Consensus Signatures
Description: GDP-mannose pyrophosphorylase B. This gene is thought to encode a GDP-mannose pyrophosphorylase. The encoded protein catalyzes the conversion of mannose-1-phosphate and GTP to GDP-mannose, a reaction involved in the production of N-linked oligosaccharides. Alternatively spliced transcript variants encoding distinct isoforms have been described. [provided by RefSeq, Jan 2009] (NCBI Entrez Gene Database, 29925)
Link: https://ncbi.nlm.nih.gov/gene/29925
Set type: gene perturbation
Association: gene-gene associations by differential expression of gene A following perturbation of gene B
Measurement: gene expression by L1000 assay

Increased expression (250):
PCNA, HPGD, MET, TCN1, ANXA3, PHLDA1, TGM2, KIF14, ITGAM, SPINK1, DDX42, DHRS2, S100A10, CAV2, TNFSF10, HMGCS2, UPK1B, S100A8, CRYBG1, ASAP1, CEACAM6, ARHGEF12, CD58, UBA6, ITGB2,
IL1RN, ANXA10, SPTBN1, SCD, GPATCH8, AKR1B10, CD53, NCF2, HACD3, SLC2A10, ALCAM, WASHC4, EPB41L1, RRBP1, KMO, TRIB3, TPD52, SLC23A2, LASP1, SLC20A1, MNDA, CTSH, ATG3, MPPED2, SC5D,
TACSTD2, ITGA6, SIRPA, NNT, DKK1, CHD9, BLNK, ANO1, TNS3, RASSF2, CREB3L2, CSTA, CCR1, CFI, XAF1, SORL1, CDS2, ADCY7, TARBP1, FPGS, EZR, STK10, DPYD, MFAP3L, CAPG,
CPD, PPP4R3A, SLPI, GPX2, GCLC, IL6ST, LITAF, LSM5, BPGM, FBP1, MAPRE2, CDH2, ARHGDIB, CTSS, NOP56, HSPA9, ADORA2B, FAM3C, ALDH1A3, DAPK1, CSAD, UGT2B28, HPS5, ERBIN, TDO2,
SPRR3, COTL1, SRSF1, FXYD5, CDA, ABHD4, TCAF1, XIC, GSTA1, LYST, CYP2C8, DSTN, CD14, MPO, ASPH, CYP1B1, ZMAT3, EREG, ARAP2, TPBG, ECHDC2, PXDN, ITPRID2, PGAM1, HSPE1,
RARRES2, RABEP2, LAMB1, PRNP, CLIP2, STAT6, ABCC3, AHCYL1, FLNA, ERMP1, CA2, KRT18, RAB11FIP1, SERINC5, SAMD9, GOLPH3, OAS3, MELK, COL5A1, TARS1, PPP2R2B, PHIP, FAM222B, KCNN4, MICB,
IQGAP2, RDX, PIN1, TRIM22, PURA, KCNAB2, DDX5, ZNF117, HEATR1, PTPRA, SLC7A5, HELZ, ACSL1, GM2A, CSNK2A1, C5AR1, FAF2, PLEK, LONP2, CUX1, SPATS2L, CYP2B6, SEL1L3, CTSB, MMP2,
PCDH9, VPS4B, MBD2, ACTB, AMIGO2, ABCB4, DTX4, RBMS1, IFI44L, MED13, ZKSCAN1, FZD2, B4GALT1, OLFML2A, PLAU, PRKCA, TNFSF4, MTCL1, ST3GAL6, TMOD3, S100A11, DMXL2, ACTN4, YWHAB, SYT17,
TAOK3, MPDZ, SCPEP1, S100B, NEK7, SECISBP2L, ZYX, S100A9, FGB, SLCO1B3, SNX10, ACTN1, CHORDC1, TMPRSS4, SERPINB5, ABCA1, PTPRE, SRC, EIF4G1, RUBCN, PCTP, SCAF4, PIK3CG, MAP3K1, TYMS,
SLC27A2, NOTCH2, ELL2, GCLM, PDIA4, AUTS2, SLC12A8, DMTF1, IFI30, SELENOP, TNPO3, GAS7, C7, ZBTB20, GPSM3, ATRN, CD81, HERC1, BHMT, HSD17B4, NCOA3, MAP3K9, SOAT1, SNTB1, RUNX3

Decreased expression (249):
DLK1 NVL PITX3 DCLK1 PRUNE2 MLF1 ID1 NTRK2 AKR7A2 CCNB2 ODC1 TPPP3 CCL20 SRPX MB TMSB15A PDLIM3 CD320 SELENOW PDZRN3 DES FST LRRC17 TXNDC9 MDK
GPX3 PCSK1 RPS4Y1 CXCL14 DYRK3 ANGPTL2 CRABP1 RTN2 MFAP2 SPARCL1 BAMBI SLC3A1 DNAJC12 ID4 SKIC8 IFRD2 JCHAIN FAM171A1 FLNC CDKN1B COL16A1 ARID4A GNG11 SERPINB6 PCLO
CHKB DERA CDC42EP3 MFAP5 NMU TFF3 CLEC3B SNAP25 AKR7A3 MT1G SELENBP1 CLU NNMT PTGS2 ROBO1 NEFH ZFP36L2 KRAS PRKACB CACNA2D2 EFNA1 ACOX2 TCIM PFDN5 TMEM14B
PLPP3 ZEB1 SCGB2A1 PTN PKIG EMX2 IMPDH2 GYG1 GREB1 PCOLCE2 NDN MYL11 CRYAB TNNC2 ID3 GPX7 MRPS2 OSR2 ECI2 NBL1 TFPI2 CPB1 FHL1 MAOB GTPBP8
PEG10 JAM3 SERPINF1 DCN MT1M SOSTDC1 OLFM1 FAM216A CYBRD1 TFDP2 TNNI2 PAEP SLC16A6 HEY1 FRZB RGCC EXOSC7 ADAMTS1 ENPP1 EIF1AY BAD ZIC1 FAM107A MYH2 STAMBP
SFRP1 PDGFRA TNNT3 PFKM NCAM1 ADIRF CLCA1 PCCA ICAM2 MYL6B SI THOC5 DCXR CCN2 GREM1 DEGS1 NPTX2 TMED3 PRDX4 CLGN CDC42 SLC26A3 NELL2 TEAD4 ACTA1
MSRB2 EML1 NFIB E2F2 SCG5 TNNI1 TNNT1 PSME1 FNTA COG2 ATRAID ATF3 ELN LYRM4 KCNE4 SETMAR TMEM158 GSTM3 PI3 MRTO4 ZSCAN18 PCSK1N POLR1D SCN3A PEX5
S100A14 TSC22D1 CD7 IL13RA2 TUBA1A ACP3 MUC2 PLTP P3H2 CAMK2N1 PDZK1IP1 CETN2 SLC7A8 MYBPC1 PDGFRL MFAP4 MSLN TSPAN12 MEP1A TIMM9 TRPS1 COX7A2L OGN TUBB2A MYCN
CXCL12 NUPR1 DLEU1 USP13 FZD10 PENK ABCC4 REXO5 CRYM RBFOX1 MMP3 BEX4 EPCAM DEPTOR EPS8 ENO3 AOC1 ASMTL ERCC1 SLC6A8 FBLN1 PLXNA2 MYL1 NINJ2 CKM
GJA1 MNS1 DPM3 LAGE3 LPAR1 COL2A1 CYTL1 MIPEP MGMT DNAJA3 CSGALNACT1 AGTR1 AQP1 PCP4 UCHL3 IDH2 CPE CKAP4 ARMCX1 SOX9 FBLN5 NAV2 ATP2A1 HBZ
